MAPK15
Homo sapiens, CM4AI KOLF21J CRISPRi Gene Perturbation Atlas, Harmonizome

Up-regulated genes (221):
BRINP2, GRIN3B, CASQ1, ADRB3, GGN, GLYATL1B, SLC2A14, ZNF831, GRIA1, MTTP, VN1R2, CBX8, ARMH2, AGBL4, UTS2B, HYAL4, COL16A1, DPF3, TGFB3, DNAI7, NMBR, STARD6, ROR1, CPLANE2, H2BC6,
FOXF1, KCNJ8, DGKI, BTN3A2, TCHH, RNFT1, NOTCH2NLB, LDHAL6A, FRMD7, SACK1A, TPST1, AHCY, MPL, TTLL2, VAX2, CCDC17, APOC4, KCTD19, C1RL, S1PR5, PIP, TREH, KMO, TLR2, BIRC3,
ITPKA, ARMH4, ANKRD33, CNTN5, GPR83, CPSF4L, WRNIP1, EMCN, ENC1, ASB11, LILRA6, STEAP4, H2AC1, DEFB109B, APOBEC3A, TMEM233, SHD, ZNF70, CFAP221, GIPR, LPCAT3, UNC13C, GPR20, NRN1, TYW5,
PBXIP1, GABRG1, DUSP2, PAX9, DEPP1, PCSK7, FMO3, MRPS21, CCDC63, OMG, ELANE, BDKRB2, FABP12, CCDC198, CER1, RERGL, CAMK2A, MCMDC2, PTH1R, CRACR2A, DSG1, CEMP1, GOLGA8K, ATOH8, F2,
PARP10, ITGAL, CACNG1, AKAP3, NMUR2, PTPN22, TAS2R19, MAGEB17, GABRA4, FARP2, IRF8, OR2B6, GATAD1, GLRB, ANKRD34A, CLNK, CHST10, HTD2, ERAS, RDH16, TUBGCP5, PDE7B, UBR3, DOK7, SERINC5,
ATP6V1E1, GJB4, CXCL13, CLDN34, SLCO2B1, CAMK1G, PHGR1, SLC17A3, SLC6A17, KCNE2, HBA2, FMO5, SPEM1, TMEM176A, GTPBP8, GAD1, LBHD1, HPD, PSMD10, ATP10B, THRSP, TMPRSS15, IRAG2, CLCA1, SRRM3,
MAB21L2, STAT4, GPD1, TMEM169, UBE2Q1, SUSD2, KLHL1, IGFBP7, GPR33, EIF4E1B, ERVV-1, GDA, MAGEB1, EBF4, NCAPD2, CERKL, BRDT, C3orf80, BTNL2, NCCRP1, SLC38A3, TERB1, LGALS12, ADGRG3, PSMA1,
TREML2, LOX, PRSS50, MLANA, B4GALNT1, TSPAN16, MYBPC1, ADRA1B, CATSPERZ, RAD21L1, CD68, NAPSA, ACTL6B, TSSK3, TREML1, WWP2, F7, PLEKHG1, ENTPD8, SINHCAF, LRRC3B, ZC3H15, ZNF492, KCNJ15, ACYP2,
BICD2, ALOX15, KCTD10, RIPOR1, ZFP14, STRIT1, SLC13A5, AANAT, ITGA10, PODN, GLRA3, PLA2G2A, FOXC1, DND1, PRDM16, INSL3, RAPSN, BGN, UBA6, RAMP1, BTNL8
